# LJP006 MCF10A 3H-GSK-2126458-10

Organism: Homo sapiens
Source: Enrichr library LINCS L1000 Chem Pert
Set type: genes differentially expressed after treatment with a drug or compound
Resource: https://clue.io/

Up-regulated or higher (107):
ADGRG2, AKR1C1, AKR1C2, APOD, ARID4B, BRD8, BTG1, CBLB, CCNG2, CDK19, CDKN1B, CDKN1C, CGA, CHIC2, CITED2, CLU, CROCCP2, CRYAB, CTDSP2, CUL4B, CXCL12, CXCL13, CXCR4, DCAF6, DCN,
DEPP1, DNAJB4, DSP, DUSP1, EFHD1, FKBP5, FOXO3, FZD7, GABARAPL1, GADD45B, GCC2, GCLC, GLUL, GPER1, GPX3, GPX4, GULP1, H2AC6, HBP1, HERPUD1, HMOX1, HOXC6, IRS2, KDM3A, KHDC4,
KLF9, KLHL21, KLHL24, LETMD1, LOC100499177, MGAT4B, MGP, MMP7, NEAT1, NFKBIA, NR2F2, NR3C1, NUPR1, OGA, OLFM1, ORAI3, OSBPL1A, PDCD4, PIK3IP1, PLIN2, PLSCR3, PNRC1, PTK2, RB1CC1, RGS1,
RGS2, RIOK3, RSRP1, SAT1, SCYL3, SEMA3C, SERPINF1, SERPING1, SLC1A1, SLC26A2, SLC35E2B, SOD2, SOX4, SPOCK1, SQSTM1, STAR, STX1A, SULF1, SYNE2, TFPI, TGIF1, TLE1, TMT1A, TNFAIP3, TNFAIP6,
TRPS1, TSC22D3, TSPO, TXNIP, YPEL5, ZBTB16, ZNF292

Down-regulated or lower (92):
- ACTN1 (actinin alpha 1)
- ADO (2-aminoethanethiol dioxygenase)
- ADORA2B (adenosine A2b receptor)
- ADRB2 (adrenoceptor beta 2)
- AGR2 (anterior gradient 2, protein disulphide isomerase family member)
- AQP3 (aquaporin 3 (Gill blood group))
- ARL4C (ARF like GTPase 4C)
- BAG3 (BAG cochaperone 3)
- CAMK2N1 (calcium/calmodulin dependent protein kinase II inhibitor 1)
- CCN1 (cellular communication network factor 1)
- CCND1 (cyclin D1)
- CDC25A (cell division cycle 25A)
- CDC42EP3 (CDC42 effector protein 3)
- CEACAM5 (CEA cell adhesion molecule 5)
- CEACAM6 (CEA cell adhesion molecule 6)
- CHN1 (chimerin 1)
- CYP4B1 (cytochrome P450 family 4 subfamily B member 1)
- DKK3 (dickkopf Wnt signaling pathway inhibitor 3)
- DPT (dermatopontin)
- DUSP4 (dual specificity phosphatase 4)
- DUSP5 (dual specificity phosphatase 5)
- DUSP6 (dual specificity phosphatase 6)
- DUSP7 (dual specificity phosphatase 7)
- ECM1 (extracellular matrix protein 1)
- EGR1 (early growth response 1)
- EGR2 (early growth response 2)
- EGR3 (early growth response 3)
- ELK3 (ETS transcription factor ELK3)
- EMP1 (epithelial membrane protein 1)
- EPHA2 (EPH receptor A2)
- ESF1 (ESF1 nucleolar pre-rRNA processing protein)
- ETS2 (ETS proto-oncogene 2, transcription factor)
- ETV5 (ETS variant transcription factor 5)
- F3 (coagulation factor III, tissue factor)
- FEZ1 (fasciculation and elongation protein zeta 1)
- FGFBP1 (fibroblast growth factor binding protein 1)
- FOSL1 (FOS like 1, AP-1 transcription factor subunit)
- GRWD1 (glutamate rich WD repeat containing 1)
- GSPT2 (G1 to S phase transition 2)
- HBB (hemoglobin subunit beta)
- HBEGF (heparin binding EGF like growth factor)
- HES1 (hes family bHLH transcription factor 1)
- HMGA2 (high mobility group AT-hook 2)
- HMGCS1 (3-hydroxy-3-methylglutaryl-CoA synthase 1)
- HOXA10 (homeobox A10)
- HOXB2 (homeobox B2)
- HSPA14 (heat shock protein family A (Hsp70) member 14)
- HSPA1A (heat shock protein family A (Hsp70) member 1A)
- IER2 (immediate early response 2)
- IL1A (interleukin 1 alpha)
- IL1B (interleukin 1 beta)
- ISOC1 (isochorismatase domain containing 1)
- LAPTM4B (lysosomal protein transmembrane 4 beta)
- LEF1 (lymphoid enhancer binding factor 1)
- LIF (LIF interleukin 6 family cytokine)
- LOC283683 (uncharacterized LOC283683)
- LRIG1 (leucine rich repeats and immunoglobulin like domains 1)
- MAK16 (MAK16 homolog)
- MAT2A (methionine adenosyltransferase 2A)
- MSMO1 (methylsterol monooxygenase 1)
- MYC (MYC proto-oncogene, bHLH transcription factor)
- MYH10 (myosin heavy chain 10)
- NETO2 (neuropilin and tolloid like 2)
- NOP16 (NOP16 nucleolar protein)
- NT5E (5'-nucleotidase ecto)
- NUP62 (nucleoporin 62)
- NXT1 (nuclear transport factor 2 like export factor 1)
- OLFM4 (olfactomedin 4)
- PHLDA1 (pleckstrin homology like domain family A member 1)
- PHLDA2 (pleckstrin homology like domain family A member 2)
- PI3 (peptidase inhibitor 3)
- PNP (purine nucleoside phosphorylase)
- POLR1C (RNA polymerase I and III subunit C)
- PREPL (prolyl endopeptidase like)
- PRMT1 (protein arginine methyltransferase 1)
- RAB38 (RAB38, member RAS oncogene family)
- REG3A (regenerating family member 3 alpha)
- RGCC (regulator of cell cycle)
- S100A8 (S100 calcium binding protein A8)
- SCGB1A1 (secretoglobin family 1A member 1)
- SDC1 (syndecan 1)
- SERPINB2 (serpin family B member 2)
- SPRR1A (small proline rich protein 1A)
- SPRY4 (sprouty RTK signaling antagonist 4)
- STC1 (stanniocalcin 1)
- TACSTD2 (tumor associated calcium signal transducer 2)
- TFF3 (trefoil factor 3)
- UBQLN2 (ubiquilin 2)
- UGT2B17 (UDP glucuronosyltransferase family 2 member B17)
- UTP3 (UTP3 small subunit processome component)
- ZBED2 (zinc finger BED-type containing 2)
- ZFP36L1 (ZFP36 like 1 zinc finger CCCH-type)
